Gene list: Total Ifn-Stimulated Hiv-1-Infected Macrophages GSE158434 3
Species: Homo sapiens
Database: Enrichr library RNAseq Automatic GEO Signatures Human
Study: GSE158434
Set type: genes differentially expressed between conditions of a GEO RNA-seq study

Up-regulated or higher (250):
MTHFD2, SLC6A12, NEMP1, IFI16, CIITA, UBE2Z, PHGDH, RNF19B, PLSCR1, FCGR1A, APOL6, HLX, TNFSF10, CCPG1, SNX20, RALA, AKIRIN2, CYBB, HELZ2, DAPP1, SLC38A2, ITPRIP, C1QB, IL10RA, SCIMP,
STAT1, ARAP2, NFE2L1, FYB1, FAM20A, FGL2, DDX60, SNX10, CALCOCO2, DTX3L, TRIM25, PAK1, DDIT4, LIMK2, CD38, CTSC, IRF1, TRAFD1, NMI, HLA-DQB1, ASNS, C2, IFIT5, RNF13, SERPINB1,
CARS1, WARS1, APOL4, SHMT2, HSD11B1, SLC7A5, MRC1, SOD2, ATF3, TMEM268, VAMP5, PCK2, CD48, VCAM1, RNF114, YARS1, FBXO7, UBE2L6, FBXO6, PALM2AKAP2, OGFR, TAP1, HLA-DRA, MX1, SLC31A2,
RNF144B, CYLD, FEM1C, P2RX7, ICAM1, GCH1, LGALS3BP, CYRIA, SCPEP1, HLA-DPB1, PSMB8, APOL3, SESN2, NCOA1, CBS, GIMAP2, KARS1, GVINP1, IFI44L, NPC1, GLUL, GBP2, TXN, SMAP2, IDO1,
TAP2, RNF149, XAF1, SLAMF8, GIMAP7, CD47, PTAFR, IFIT3, HLA-DQA1, GSDMD, TLR4, MT2A, CMPK2, GRB10, IRF7, TMEM140, GBP3, NLRC4, LRRK2, HLA-E, XRN1, TRIM22, CP, GIMAP4, PSMB9,
ATF4, CTSL, TYMP, SERPING1, CD86, IFIT2, TRIB3, SARS1, APOL1, PSME2, PLAAT4, GBP1, GRIN3A, LAP3, PSAT1, JADE2, SAMD9L, CTDSP2, PSMB10, FCGR1BP, NLRC5, BTN2A2, RSAD2, TMEM109, OAS1,
TRIM69, SDC3, PARP9, XXBAC-BPG246D15.9, ERAP2, SLFN5, CD40, ALDH1A1, RIPK2, JAK2, SAMD9, SCO2, RFX5, TNFAIP6, NAMPT, LYN, PPP1R15B, SLC8A1, CDC42SE2, RSU1, RUNX3, DDIT3, ATG3, HERPUD1, SMCHD1,
GBP4, IRF8, ADAR, IL15RA, GARS1, PLIN2, RIGI, PML, NAMPTP1, IFIT1, RILPL2, LMNB1, HLA-DMA, PAG1, APOL2, CASP4, HLA-DMB, GBP5, CCDC50, BAZ1A, CSF2RB, RHBDD1, GABARAPL1, SEMA4D, PTPRC,
IFI35, SLC7A1, IFIH1, STX11, CFB, EPSTI1, OPTN, HLA-C, SLC3A2, TAGAP, BTG1, B4GALT5, SLC1A5, AARS1, GIMAP8, SLAMF7, STOM, OAS2, KIAA0040, LMO4, SP110, STAT3, SIPA1L1, PARP14, CEBPG,
HLA-DPA1, HLA-F, CD274, HLA-DRB1, NCF1, C1QA, HLA-DRB3, RNF41, BATF2, SECTM1, DRAM1, KPNB1, GK, TNFSF13B, TSC22D3, TIFA, DYNLT1, PSME1, SASH1, UBD, REEP4, NUB1, PPP1R15A, PSTPIP2, NUPR1

Down-regulated or lower (250):
DHCR24, TCEAL8, SSR3, CYTH4, PREB, TIMP3, NAV1, TUBA1A, NME1, TUBB6, SIGLEC15, LGALS1, SPP1, ID2, SCG5, MCM2, SLC38A12, HS6ST1, PRORP, ALPK3, TTC3, PTPN7, AKAP6, MSMO1, SELENOP,
CTSK, ATP5MC3, FADS2, DUSP7, SLC4A8, GBE1, CALM3, TRIB1, EIF3B, MLEC, GNG2, SERPINE1, NCS1, LAMTOR5, LXN, GATM, MCM6, TNFRSF10D, CCND1, ANXA2, PRXL2B, SLC36A1, PMM2, HSPH1, SLC9D1,
TMED2, IMPDH2, MGLL, KDELR2, GRWD1, SCFD2, RASSF2, C5AR1, TNFSF15, SMS, TMT1A, COTL1, PLA2G15, DAD1, MANF, CYP1B1, ADARB1, MORF4L2, LDHA, UBASH3B, MYC, VARS1, ATG7, GLCE, TSPAN15,
ARF4, PNP, SLC2A5, YWHAH, LPL, MERTK, CD300LB, SF3A3, KANK1, THADA, MMP19, HSPA8, IQGAP3, FRMD4A, RIN3, MPI, PRDX6, SRPRB, SESN3, NDUFB9, GASK1B, SEC13, NIBAN2, FBXO38, CLPTM1L,
FARSA, SEPTIN9, SQLE, MINDY1, RBBP7, OSTC, NUMB, NES, MYO9B, RNASE6, CHST15, ADISSP, LIMA1, TUBB, RAN, MTMR1, PHETA1, CIAO1, HACD3, ANKH, ANLN, EIF4G1, LFNG, ENC1, TNFRSF9,
TBC1D8, VCP, CA2, TMED9, ICMT, NRGN, CALR, SEL1L2, SPARC, FSCN1, FBP1, CERK, SLA, NCAPG2, STEAP3, DNASE2B, SNN, PARP1, PRPF4, BHLHE40, ZMIZ1, TSPAN13, TNFSF14, HPCAL1, WIPF3,
EHD3, EMILIN1, EMP3, ARHGDIB, SH2B3, ITPKB, UBTD1, TLE3, SLC45A3, RAB7B, GPR34, CAB39, PIK3R5, MMD, FGD4, NCAPH, TEX2, MRPL17, MVD, S100A4, CD9, PAICS, CCT3, CD36, CLIP2,
TUBB4B, RPS6KA1, RAPH1, RNF128, TNC, FABP5, SLC37A2, TUBA1B, DUSP2, MELTF, TTYH3, ATP8B4, SPRED1, CCL22, CYP19A1, SDC1, SEMA7A, CD180, SLC39A8, YWHAG, NOL6, NDRG2, GPR183, SFXN1, ERG28,
MCM4, EMP1, GOLGA7B, FNBP1L, NT5DC2, LPCAT1, CDH23, MYL6, ITGB1BP1, SLC20A1, TIMM21, MS4A4A, SLC16A10, NBEAL2, VSIG4, RHOF, STMN1, FEN1, CSF1, FABP3, CRABP2, AFAP1L1, HSP90AB1, HSPA1A, HMGCR,
FAH, FASN, FDFT1, PRRC1, VKORC1L1, MMP8, SPN, MVK, LRRC8A, JPT2, CCL3, HSPA5, TNFRSF11A, TUBB2A, TIMM17A, ADRA2B, DEXI, HMGCS1, ITGA3, EBP, HGSNAT, MYO1B, GLIPR1, TSLIG3A, TUBB3
